Organism: Homo sapiens
Source: Harmonizome dataset LINCS L1000 CMAP CRISPR Knockout Consensus Signatures
Set type: gene perturbation
Association: gene-gene associations by differential expression of gene A following perturbation of gene B
Measurement: gene expression by L1000 assay

Increased expression (249):
DLK1 IFI27 ZIC1 GRIA2 CHI3L1 MAGEA3 SELENOP IFI6 VNN1 UBE2L6 CXCL8 AGT IKBKE NRCAM GBP2 CNTN1 SERPINB5 PCNA MAP7 EPHB2 OXA1L HSPA1A TFF3 RHOBTB3 IFIT1
SERPINB1 MT1X SERPINB4 IFI44L BTBD3 FRS2 MX1 CLU GAP43 RNPS1 MT1H TFF1 GBA1LP PI3 H2BC5 KRT14 IER5 GBP1 PTHLH CDC20 MAOB DKK1 SLC2A5 HERC6 CXCL5
ISG15 ALDH1A1 HLA-B DTNA ALDH2 TPD52L1 ACTB SLC35G2 H2BC12 PROM1 EHHADH CLTB CFB MEG3 IFI44 VSNL1 APLP2 TUBB4B SERPINA5 ITPA LIPG SERPING1 HTATIP2 CYP26B1 OXTR
CDO1 KRT6B DSG3 NEFM CDK5RAP3 SCAND1 SOX9 MT1HL1 GLUL TAP1 MET ARID4A TTR MT1F ATP1A2 COQ8A MT3 IFI35 PLAGL1 PSMB9 RRAGD TLR4 PCDH9 ADAMTS5 PMP2
CTSB TUBB2B TSPO CHAC1 CNR1 MYBL1 CPNE1 SMAD3 PTN APOL1 CAPRIN2 SERPINA3 SPRR3 HLA-C ME3 RGS16 PSMB8 PDLIM4 SLC39A14 NDRG4 ADGRG2 KRT6A CHI3L2 KANK1 PARP12
PAX6 TFF2 OAS1 PLOD2 TUBB3 CD83 PACSIN3 CXCL10 IFIT3 PLSCR1 SPOCK1 LASP1 SERPINB3 TMEM176B SCRG1 VPS16 IGFBP6 RUBCNL EDN3 SEPTIN4 CHGB MT1E NFKBIE SFN CD14
MAP3K5 ACAA1 SLC1A3 RET AK1 HLA-F KRT23 EGR1 ADM ATF3 S100A10 AOX1 GRN REG3A LCN2 ARHGEF40 ANGPTL4 PCSK1 CYBA TRAF3IP2 SLN LRRC2 DDX60 FABP7 GPRC5B
TUBB2A SLC27A6 SOD2 TMEM176A IDH3B IFITM3 PPFIA1 RELB MYBPC1 CTNND2 BAALC H1-0 FGF1 AGTR1 MT2A MT1M MBOAT7 CLCN4 BMP7 PEG3 PMEPA1 PITX1 SPRR2B DYNC1LI2 RND3
PRDX1 GADD45B ITGA5 TGFBI VEGFA ADCY2 H2AX MCUB NDRG2 LGALS4 TNFRSF1A KRT16 COLGALT2 TCN1 MAB21L1 YTHDF1 NPTX2 SNRPB LGI1 CD163 MYL6B MT1G TLE1 FBXO2 OPHN1
SPATS2L CRABP1 KLK10 COMMD4 PDE4DIP TIMP4 NCSTN CLASRP ARAP2 VTN EN1 IRF9 BTF3P11 HP NTRK2 HLA-G POLR2E PODXL EREG TG GFAP PLK2 SLC6A1 FBN2

Decreased expression (250):
AQP3, SCNN1A, TBC1D9, TOX3, HPGD, IL7R, DEGS1, NDNF, NVL, CEACAM6, TGFBR2, TIMP3, TXNDC9, FBP1, HAT1, LPAR6, ID4, COBLL1, CYP4B1, CDH1, SLC25A46, STEAP1, NEDD9, NELL1, SCUBE2,
IL6ST, JCHAIN, SRC, SPARC, TACSTD2, CCR7, NSDHL, CCL5, TGFBR3, FABP4, GULP1, IARS2, EPCAM, SLC6A8, SERINC5, CYB5A, CRIP2, TPM4, CHP1, CHRDL1, MAOA, LGALS2, LAMP5, ESRP2, CNIH4,
COX7B, ENC1, CSTA, ACP3, F2R, AOC3, CEP68, ABCC4, NXN, SLC3A1, PTGIS, HIP1, EIF2S3, VAMP8, NAT1, COL4A5, SAR1B, LITAF, GUCY1A1, MYH10, DEFA4, DEFB1, SH3YL1, CALD1, STAP2,
CRYM, AGR2, FRZB, PLN, TBX2, LEPROTL1, BTG3, TSPAN1, TCF21, LYPLA1, ATAD2, CLC, AKR1C3, TSPAN13, MRPL13, WFDC1, NQO1, CAVIN2, PCYOX1, SVIL, SMAD6, PIK3R1, GATA2, CD93, WDR26,
FLRT3, TNS1, LAMP3, C7, AKR1C2, KCTD12, HTRA1, MYO5C, SKIC8, ACSL3, ST6GAL1, EMP2, MRS2, DAPK1, CCL19, LIPT1, MDFIC, TFPI, SDC1, SPOCK2, SLC30A5, AKR1C1, HLA-DQA1, NID1, MRTFB,
BPHL, CLDN3, CRYBG1, KLK3, S100P, CTSH, CX3CL1, FBXO28, CLIC5, UBE2G1, ADIRF, PTGER3, UXS1, ATP2A3, DNAJB9, ZNF217, HSD11B2, KLRB1, FZD6, SPINT2, PRSS8, GNG11, SLC35E1, FXYD3, CCNE2,
ACSM3, ACAT2, RAB38, HOXC6, EAF2, PTGS2, RNF144A, COL4A6, SLC44A4, TMC5, ARHGAP6, FASN, MSMB, PLS1, PRKCB, TFPI2, IL2RG, DLX2, PRKACB, TNFSF13B, MAGT1, ASF1A, OPN3, ELF3, EDEM1,
DHCR24, ACACA, BCL11B, CD3D, THBS1, DENND1B, ITGA6, CTSW, ODC1, SLC19A1, SLC27A2, VBP1, BEX4, CETN2, NKG7, PRKCQ, KDM6A, AUTS2, BCHE, WWC2, MICAL2, RNF38, RBL2, NRGN, MMD,
GUSBP3, LARGE1, GUCY1B1, EPAS1, ESRP1, PRKRA, ADGRL2, PCLO, DCP2, PDP1, MECP2, LIMCH1, NR2F2, COL6A3, PLAT, RAP2A, SFRP1, RIPK4, ORC1, IL10RB, PSMD10, PLPP1, CD2, CCL14, PRRC1,
CD200, UBE2J1, GZMK, CYCS, NKX3-1, CPA3, EPHX1, CDH6, ACP5, ARID5B, TGFB1, TSPAN31, TBC1D8, TARP, HLA-DQB2, KLK2, KL, FLNA, ADH1B, PDE9A, ARG2, CTNND1, FRY, ITGA4, ADGRF5

Gene list: IL4I1
interleukin 4 induced 1. This gene encodes a protein with limited similarity to L-amino acid oxidase which contains the conserved amino acids thought to be involved in catalysis and binding of flavin adenine dinucleotide (FAD) cofactor. The expression of this gene can be induced by interleukin 4 in B cells, however, expression of transcripts containing the first two exons of the upstream gene is found in other cell types. Multiple transcript variants encoding different isoforms have been found for this gene. [provided by RefSeq, Apr 2012] (NCBI Entrez Gene Database, 259307)
Link: https://ncbi.nlm.nih.gov/gene/259307
